Organism: Homo sapiens
Source: Harmonizome dataset Carcinogenome Chemical Perturbation Carcinogenicity Signatures
Set type: small molecule perturbation
Association: gene-small molecule perturbation associations by differential expression of gene following small molecule perturbation
Measurement: gene expression by L1000 assay

Increased expression (41):
NUDT9, IKBKE, NMU, KLHL21, LCN2, HERC6, E2F2, SNAP25, WDTC1, DYNLT3, ABHD6, NFATC4, BIRC2, SSBP2, SRC, RNF167, MAP3K4, DYRK3, EPHA3, GPER1, JADE2, ATAD3A, CACFD1, AAAS, SLC50A1,
MAP3K19, KHNYN, KLF15, CYP19A1, LMF2, TMEM209, PAQR3, SSUH2, PLA2G6, KIF5A, TMEM222, GNB1, MUL1, STRN3, CALCOCO1, OR3A3

Decreased expression (22):
CASP7, LDHD, GDF15, PLK1, IARS2, HSD17B11, FGFR4, EIF5, GNAS, FABP5, PCNA, LSM5, TLCD3A, ATP6V1D, HMG20B, HJURP, ITFG1, AURKA, LGALS4, CENPE, CCDC88C, PCK1

Gene list: CRCGN011_HEPG2_24H:L22
retrorsine 2.42 um perturbation at 24 h in HEPG2 (Carcinogenome)
